NUB1
Homo sapiens, CM4AI KOLF21J CRISPRi Gene Perturbation Atlas, Harmonizome

Up-regulated genes (318):
ACOT7, ACOXL, ACTL7A, ACVRL1, ADAM7, ADAT3, ADGRE3, AFTPH, AHSG, AKR1C3, ALDH3B2, AMN, ANXA1, ANXA10, ARB2A, ARGFX, ARR3, BEND2, BLOC1S1, BMP5, BMP8A, BTNL8, C1orf116, C3orf80, C8orf48,
CACTIN, CASQ1, CBLN3, CCDC163, CCDC61, CCDC78, CCNJ, CCR7, CD160, CD22, CD33, CD48, CD8A, CDH10, CER1, CES3, CHD8, CHRNA2, CHRNB4, CIMAP2, CLDN5, CLEC19A, CLEC2A, COA5, COL6A6,
CORO6, COX7B2, CPHXL2, CPLANE2, CPLX1, CPNE5, CREM, CRYBA1, CTCF, CTSF, CXCL14, CXCL2, CYP2E1, CYP8B1, DCAF4L1, DGAT2L6, DGKZ, DLGAP1, DNAAF19, DNAH10, DNAJC28, DRICH1, DUSP16, DUSP26, DYDC1,
EFCAB12, EIF4E1B, ELAVL4, ELFN2, EMCN, EMILIN3, EPHA10, ERN2, EZHIP, F10, F2, FADS6, FAM114A2, FAM240A, FBXL22, FBXO40, FER1L6, FGF10, FGF22, FNBP1L, FNDC1, FOXC2, FOXL2, FOXN4, FZD8,
GABRA6, GABRD, GALNT14, GCSAM, GFY, GLYATL1B, GOLGA8R, GOT1, GP1BB, GPR75, GPR85, GPRASP3, GPX1, GREM2, GRIK1, GTF2A1L, H2BC3, HAO2, HCLS1, HCRTR2, HIC1, HLA-DPA1, HMGCR, HRH4, HSPA2,
HSPB6, HTR3C, ITGAM, ITGB1BP2, ITK, ITPK1, IZUMO4, KASH5, KAZALD1, KCNE4, KCNH3, KCNIP4, KIRREL2, KLHL6, KLK6, KRT17, KRT80, LCAT, LCP2, LMNTD1, LOC114841035, LOC124902436, LRRC73, LRRN4, LTB,
LTBP2, LYL1, MAGEB17, MAGEC3, MAMDC4, MAP1A, MCHR1, MCIDAS, MEOX1, MFSD12, MMP13, MMS19, MROH7, MRPL4, MS4A7, MSANTD1, MTTP, MUC20, MUCL1, MYO7A, NDFIP2, NKTR, NLRP14, NNMT, NR5A1,
NSUN2, NTRK1, NUTM2A, NXF1, OAT, ODR4, OOEP, OR10A6, OR2A5, OR2B6, OR2J2, OR4D1, OR52A1, OR52I2, OR56A3, OTOF, OTUD1, OVGP1, P2RY13, P2RY2, P2RY6, PARP15, PBXIP1, PCDHB11, PCDHGA3,
PCDHGA4, PCSK1, PEAK3, PGLYRP1, PIGZ, PLIN1, PMCH, POLR2G, PPARGC1B, PRH2, PRRT1B, PRSS21, PRSS22, PRSS51, PRSS54, PSTPIP1, PTH2, PTPN12, RAMP3, RASL11A, RBM20, RBM24, RDH13, REELD1, REP15,
REX1BD, RHAG, RIMS4, RIOX1, RNF148, RNF175, RPS6KA4, RRH, RSPH1, SCN10A, SCN3A, SEL1L2, SETBP1, SIGLEC15, SLC22A14, SLC36A1, SLC36A3, SLC51B, SLITRK4, SMCO1, SMIM17, SMIM32, SMKR1, SMYD1, SOHLH1,
SOSTDC1, SOWAHD, SP100, SP140L, SPATA31G1, SPHK1, SPINK13, SPINT4, SPX, SSTR1, SSTR3, STOML1, SUPT20HL2, SYNPO2L, TAFA1, TBC1D10C, TBC1D28, TBC1D3B, TBC1D3I, TBPL1, TCP11, TEDDM1, TEX29, TFAP2A, TFPI,
THAP5, THEM5, THEMIS2, TLR8, TM4SF20, TMC2, TMED8, TMEM100, TMEM115, TMEM235, TMIGD3, TMPRSS15, TMPRSS3, TPH1, TPTE, TRIM63, TRPM5, TRPV5, TSPAN1, TSPAN10, TSPAN16, TSSK4, TTC24, TXNDC9, VSIG10L2,
VWF, WDCP, XKR3, ZAN, ZBTB16, ZBTB42, ZDHHC3, ZKSCAN4, ZMYM1, ZMYND10, ZNF211, ZNF45, ZNF521, ZNF593OS, ZNF750, ZNF774, ZP1, ZSCAN30
